Organism: Homo sapiens
Source: Enrichr library LINCS L1000 Chem Pert
Set type: genes differentially expressed after treatment with a drug or compound
Resource: https://clue.io/

Up-regulated or higher (120):
ABI2, ABI3BP, ADCK2, ADCY9, AFF1, AGER, AHCYL2, ANKRD26, AP2B1, APOA1, APOOL, ARHGAP19, ARHGAP22, ATP8B2, C2orf68, CACTIN, CAPN10, CAST, CCL17, CCND2, CIB2, CLCN4, CLCNKB, COPZ1, CPSF7,
CYP2A7P1, DDAH1, DPT, DTX2, DYRK2, EID1, EPHX2, ESR1, FBXO24, FERMT2, GLO1, GNL3L, GTF2E1, GUF1, HHLA1, HIC2, HNRNPA3, HUNK, HUS1, ICA1, IDH3A, IER3, IFNW1, IFT122, IGF2R,
IGFALS, ITGB4, ITIH4, ITPK1, JUN, KCND3, KCNJ3, KRT19P2, LEPR, LGR4, LTBP4, MEIS3P1, MPP3, MSX1, MTMR7, NBR1, NCR3, NEU2, NFIB, NOS2, NPAS1, NPM1, NPR2, NPR3, NPTN,
NPY, NQO2, NR3C1, NR3C2, NRP1, NRSN2, NRTN, OGT, OLFML2B, P2RY2, PCMT1, PKIG, PLXNB2, PNP, PPFIBP2, PPIA, PPP1R7, PRDM2, PRDM5, PRDM9, PRPH, PRPSAP2, PRR16, PTMA, PTPRC,
QKI, RASA1, RNF19B, RPAIN, SASH3, SEC63, TCF12, TEAD3, TGM2, TIPARP, TM4SF1, TM9SF1, TMEM106C, TMPRSS3, TOX4, VIPAS39, WFDC8, WWC2, XK, ZNF10

Down-regulated or lower (185):
DFFA, DEGS1, CASKIN2, APOC4, ESS2, MELK, CENPC, DNAJC4, SGCB, STK25, CCHCR1, GFER, AUH, FBXW7, AICDA, GATA4, CLEC1B, AURKA, BNC2, SLC25A14, GRIN2C, STAT5B, ELK4, TMEM258, CARMIL1,
CLK4, SCP2, DPYD, PTK2B, CORO1A, GAPDH, SMIM8, HEBP1, DPP6, FDFT1, AMACR, COL9A2, B3GALT1, ATP2C1, INPP1, ITGB3BP, COPS8, USP14, HDGFL3, GGTLC2, ADH7, ACACA, ARL15, ARHGAP44, TMCO1,
CALML5, CASP6, PGM1, RAB27A, PRDX6, ARPC2, TCEA2, CNOT4, EIF1AX, TIMP2, BHLHE40, CLN3, CD81, RAC2, IQGAP1, CAPRIN1, NALF2, SLC75A1, ARID5B, FGF18, PARP1, CASP3, DSG2, RHOV, CENPI,
ATP6V1D, HROB, HAND2, CD86, GCAT, HCN2, AGK, AMIGO2, EML3, AUP1, METRN, CIITA, CROCC, ATP8B4, HLF, ASXL1, ADAMTS2, DDX19A, DIAPH1, EPO, CBR3, AQP1, HHEX, LRP10, GAD1,
FOXA2, FOLR1, DNAJC12, FGFR2, ARF1, RTN2, CFLAR, RAB3GAP1, CHI3L1, CELSR1, ASGR1, HLTF, CBFB, HIKESHI, GLI2, HFE, GRB10, ASB1, FKBP4, GNA11, JMJD6, COL5A1, CHD3, CDHR1, ADH5,
DSP, CA14, BSPRY, NSG1, GFI1B, DMP1, CD84, RAB11B, COL8A1, CREBL2, BRCA2, CABIN1, ADAM28, IPO9, RFX5, PHGDH, C2CD2, LAGE3, AMDHD2, CHIC2, JADE2, ZNF586, COX15, NR1H2, AOX1,
GNG11, BABAM2, GLUD2, TNIP1, ATXN7L1, DHRS2, BECN1, ZMIZ1, DAXX, ARHGAP25, ALDH9A1, BCAT2, ACTB, DCP1A, BMS1, COBLL1, CYP27B1, CYP3A5, CYTL1, SKIC2, FMO2, ALDOA, ANKRD55, HEG1, CHRNA5,
PRB1, CEP83, GGCX, KLHL21, BTC, CRB1, CDC25B, CCDC33, BTG3, ARAP2

Gene list: CPC017 A549 24H-daunorubicin-10.0
